Organism: Homo sapiens
Source: Enrichr library RNAseq Automatic GEO Signatures Human
Set type: genes differentially expressed between conditions of a GEO RNA-seq study

Up-regulated or higher (250):
ABCC3, ADAM8, ADGRG1, ADIRF, ADRB2, AGR2, ALDH3B1, ANO1, ANPEP, APLN, APOBEC3C, AREG, ARF6, ARHGDIA, ARHGEF16, ARL6IP5, ARPC1A, BCAM, BHLHE41, BNIP3, BZW1, C1QTNF1, CADM4, CALB1, CALU,
CAMK2N1, CANT1, CAPZA2, CASP2, CAV1, CAV2, CCM2, CD164, CD24, CD99, CKB, CLDN4, CLSTN1, CLSTN3, COG3, COL5A1, CPT1C, CPZ, CRABP2, CREB3L1, CRIP1, CRIP2, CSNK1D, DAP, DDR1,
DENND2A, DGKA, DIRAS1, DNAJC22, DPP4, DUSP4, DUSP5, EEPD1, EFNB1, EIF2AK1, EIF4H, EMP3, EPAS1, EPHB6, ERRFI1, ESD, FAM131B, FAM20C, FBP1, FOXL1, FOXRED2, FSCN1, FSTL3, GALNT12, GALNT3,
GAS6, GBE1, GBX2, GJB3, GNAI1, GNB2, GPR153, GPR4, GPRC5A, GRB10, GSDME, GTF2F2, GTF3A, H2AZ2, HES2, HIBADH, HMGB1, HPGD, IFRD1, IGFBP5, IGFBP6, INF2, INHBA, INHBB, IPO5,
IRF2BPL, ITGA3, ITGB2, ITGB4, ITGBL1, ITM2B, JUP, KAZALD1, KDELR2, KLF12, KLF5, KRT7, KRT81, KRT87P, LAMP1, LIMCH1, LIMS2, LOXL1, LOXL4, LPAR6, LRATD1, LRATD2, LXN, MALL, MATN2,
MED4, MGLL, MISP, MKRN1, MOXD1, MST1R, MTMR6, MUC3A, MZT1, NALF1, NCAPG2, NDRG1, NEK9, NGEF, NHERF2, NIPSNAP1, NPY1R, NTSR1, NUDT15, ODC1, ONECUT3, OPN3, OSBP2, OXTR, PDGFB,
PDLIM1, PFKFB4, PGK1, PI3, PLAT, PLCH2, PPL, PPP1R3G, PRKCD, PRR36, PTGER2, PTPRH, PUDP, PYGL, RAC1, RASL11A, RBP4, REPIN1, RFC3, RNF24, RP11-572P18.1, RP11-673C5.1, S100A10, S100A2, SAP18,
SBDS, SDC1, SEMA3B, SEMA3F, SEMA6B, SEPTIN7, SEPTIN9, SERPINB1, SERPINE1, SGCE, SGO2, SIDT1, SLC16A3, SLC16A9, SLC25A6, SLC2A1, SLC43A3, SLC44A2, SLC9D1, SMARCA1, SOX4, SPATS2L, SPDEF, SPINT2, SPTLC3,
SPTSSB, ST6GALNAC2, STAT6, STK24, STK39, STYXL1, SUCLA2, SULF2, SUN1, SYTL2, TAF7, TAX1BP1, TBXAS1, TES, TFDP1, TFF1, TFF2, TGFA, TGM2, TM7SF2, TM9SF2, TMC6, TMEM248, TMEM255B, TMPRSS2,
TMSB4X, TNFRSF14, TNFRSF1A, TNFRSF6B, TNNT1, TNS2, TNXB, TPP2, TPT1, TRBC2, TSC22D1, TSPAN13, TXNIP, UBE2H, UFM1, USP12, VOPP1, WDR45B, WNT7B, ZNF320, ZNF415, ZNF467, ZNF607, ZNF677, ZNF85

Down-regulated or lower (250):
MAP3K15 DOK3 NUAK1 NUP85 SOAT1 CNTN1 NAP1L2 ARHGDIB FJX1 CTPS1 NUDT11 RAB29 CAPN7 CASKIN2 CACYBP CDR2L YTHDC2 EOMES BRI3BP SLC1A3 TMEM200C HSPA9 MRPL38 ASPNAT USP14
GOSR1 KIAA0040 TSPAN8 B3GALT5 NUDT10 KCNMA1 PEX12 SPTB CCN3 TACSTD2 SERPINB2 DNAH5 PHETA1 RFFL BLMH TTYH2 UTP6 WBP2 KIF5C TRIM41 MYC CXADR RNF128 COL27A1 NLE1
SH2B3 RCN1 LGR5 LCP1 CANX ATAT1 RNF152 ACOX1 RRAGD NDRG3 PIGS ST6GAL1 EEIG2 PSMD11 FAM110C PARM1 POU3F2 MRPS7 NAT9 DGKG SRP68 TAF15 FGFR4 DUXAP9 SQSTM1
PHTF1 HERC2P3 IL13RA2 PITRM1 SLC35F2 TMOD2 CD55 HTRA3 B4GALNT1 ANXA10 TAGLN3 MACIR TATDN2 HMGN5 KLHL21 NIBAN1 PLCB1 CYFIP2 PTGFRN NHERF1 TTC13 GPR63 RBM11 ROBO4 CRACD
EPHB2 SPIRE1 FABP5P7 VASH1 CPEB1 HCCS MN1 NSRP1 CREG1 ESM1 FCGBP COL4A5 SYT14 BTG3 COBL SRPX CTSF COL6A2 KCTD2 COL4A6 ITM2A MSL3 TMEM97 CST1 SC5D
RECQL5 ZFPM2 EYA1 POLR3G KIAA0319 GPRC5C VWA5A GOLM1 KRT75 STOX2 TMEM94 WDR72 CLMN LAMC3 HERC2P9 PIR FLVCR1 SLC36A1 AP2B1 CSGALNACT2 PPP2R2C MID1IP1 THOC1 TOR1AIP2 LPIN2
MTNAP1 RNF135 TARS2 EVPL IFI16 DYSF TFCP2 TMCC2 CDH12 SLC38A12 TRMT1L SLFN13 HAS3 EGF MRNIP MYO1D ZNF207 ENTPD3 PHEX TIMM17A FBF1 GABARAPL1 MRPS25 LIG3 SLC9A2
DGKE KLF9 GRB2 BIRC2 UBE2QL1 C1orf21 TOMM20 TAP2 GM2A ALDH5A1 SORD CACNA2D2 SLC7A8 CTD-2550O8.5 AMOT HSPA12A SIRPB1 ISOC1 NELL2 COL6A1 OASL HERC2P2 CXCL6 GCLM AFG3L2
NOG RIMKLB TARBP1 TBCE SUPT6H PARP8 TRIM47 TOR3A ADAM23 RNASEL C17orf75 SRXN1 FAM20B TCN1 RGS17 SESN3 ACSS1 TMX4 DNAJC6 CPD MCTP2 TRIM65 TYSND1 CADPS2 PTDSS1
CHRDL1 SHISA3 COQ8A GGA3 HEPH DARS2 NFASC SLITRK4 LPGAT1 SLC25A19 IFI44 COPRS SCARB1 CYB5R1 KCNJ12 SNPH PLA2G4A HEATR1 SLC30A1 AFF2 BCAT1 MLLT11 GALK1 CLTRN LRP8

Gene list: Tumour Growth Non-Coding Ghsros GSE86097 1
Study: GSE86097
